RGL2
Homo sapiens, Harmonizome dataset CM4AI KOLF21J CRISPRi Gene Perturbation Atlas

ral guanine nucleotide dissociation stimulator-like 2.  (NCBI Entrez Gene Database, 5863)

Set type: gene perturbation
Association: gene-gene perturbation associations by differential expression of gene A following perturbation of gene B
Measurement: gene expression by RNA-seq

Increased expression (219):
UTS2B, EDN1, RGPD4, ARL14EPL, KCNK15, POTEJ, CARD9, GLIPR1L2, CCR9, OR14A16, GPR68, UBXN10, SERPINA10, IRF2-DT, RHEX, PAG1, EFCC1, CSNK2A3, CASQ1, TRIM77, SLC39A5, OTUD6A, OR8A1, OR10A6, SLC23A3,
TXNDC8, OR10A4, AMHR2, FFAR4, UCP1, CEP295NL, BATF, IL22RA2, SFTPB, DRP2, BMP3, JCHAIN, CPLX4, CPLX1, TMC2, CDRT15, OIT3, PNLDC1, PRDM12, AVP, ATOH8, PTGER1, MS4A15, UBA7, DLX4,
KCNE4, KCNE2, TTLL8, TBATA, KIAA1755, EXOC1L, IQCF1, MYPN, XKR3, TSPAN8, GATA4, ZC3H11C, ACE2, ROPN1, TBC1D3L, TAF9B, PEAK3, DUSP29, CALHM5, SEPTIN7, GMCL2, NECTIN4, ARX, SPI1, ABCB11,
TACR2, SORL1, LOC124906892, IL36G, FRMD7, P2RY2, CD5, SOX1, SIGLECL1, RXFP1, PCDHA2, IRF5, GJD4, PIWIL3, ULBP1, CATSPER3, CBLN3, CALCA, TNFRSF19, NXPE2, SLC46A3, DSC1, KCNK4, FBXO39, CLEC9A,
LRRC36, TBPL2, ERMN, TSLIG3A, FCN1, GOLGA6D, SPHKAP, C5AR2, MAEL, POU3F2, CTSF, RGS4, PIP, PTPN22, ARHGAP20, MUC13, IL19, EVPLL, C2CD4A, CGB2, SULT2A1, ADAM2, CMTM5, GOLGA6B, UGT2B17,
EMX2, KLHL41, CYP2A6, SYNE3, DMRTA2, DDX4, CHRM4, SDSL, ZPLD1, MMP12, ZC2HC1B, KCNA5, APPBP2, ORMDL1, VWC2L, GHRH, SMPD1, ASCL2, ASCL1, C5orf46, IFNK, NMBR, ANXA2R, LY6G6D, AMER3,
GOLGA8Q, FADS6, DDX53, ITPKA, ASAH2, GALNT15, SLC17A1, SYCP3, IGF1R, OXER1, GATAD1, ZNF502, MRPL17, KCNK12, KRR1, BCL7C, RPL23, TMEM35B, TNFSF13B, BCL9L, ZNF155, USH1C, PRDM1, NIT1, TSR1,
PLPBP, NUP54, LIPE, JUN, CLK1, GPRC5B, MFSD1, GRM7, CD177, RNF123, SETD6, PRPH2, UBE2V2, CLSTN1, SPACA6, BMS1, ZNF431, SEMA7A, ZBBX, TEAD1, CCZ1, SH3RF3, PLEKHG2, DNAJC2, PIH1D1,
TCL1A, H1-3, FBXO17, PIP5K1C, SLC2A4RG, STK40, USP40, AVPI1, COLEC11, LUZP1, MARS1, EPM2A, LYPLA1, BCAS1, MISP3, HSD3B7, ELMO3, GJA5, IER5L

Decreased expression (111):
- KCNAB3 (potassium voltage-gated channel subfamily A regulatory beta subunit 3)
- ADRA2B (adrenoceptor alpha 2B)
- TMPPE (transmembrane protein with metallophosphoesterase domain)
- AGT (angiotensinogen)
- CC2D2B (coiled-coil and C2 domain containing 2B)
- FAM194C (family with sequence similarity 194 member C)
- ZBTB42 (zinc finger and BTB domain containing 42)
- ABCA13 (ATP binding cassette subfamily A member 13)
- ZMYND15 (zinc finger MYND-type containing 15)
- ZNF559 (zinc finger protein 559)
- ZSCAN5A (zinc finger and SCAN domain containing 5A)
- SPOCK2 (SPARC (osteonectin), cwcv and kazal like domains proteoglycan 2)
- STAB1 (stabilin 1)
- FGF18 (fibroblast growth factor 18)
- TGM1 (transglutaminase 1)
- C3orf22 (chromosome 3 open reading frame 22)
- ADAMTSL4 (ADAMTS like 4)
- SLC9C2 (solute carrier family 9 member C2 (putative))
- SPAG9 (sperm associated antigen 9)
- MFAP5 (microfibril associated protein 5)
- KIF12 (kinesin family member 12)
- LMO1 (LIM domain only 1)
- TMEM215 (transmembrane protein 215)
- PCDHGB4 (protocadherin gamma subfamily B, 4)
- PCDHGB2 (protocadherin gamma subfamily B, 2)
- CCDC92B (coiled-coil domain containing 92B)
- KLHDC1 (kelch domain containing 1)
- CFAP299 (cilia and flagella associated protein 299)
- RTL5 (retrotransposon Gag like 5)
- RAB36 (RAB36, member RAS oncogene family)
- ABHD15 (abhydrolase domain containing 15)
- PRDM6 (PR/SET domain 6)
- P2RX7 (purinergic receptor P2X 7)
- AQP3 (aquaporin 3 (Gill blood group))
- OR2A7 (olfactory receptor family 2 subfamily A member 7)
- KCNS1 (potassium voltage-gated channel modifier subfamily S member 1)
- BTNL2 (butyrophilin like 2)
- CXCL16 (C-X-C motif chemokine ligand 16)
- POLR2G (RNA polymerase II subunit G)
- PPL (periplakin)
- STIM2 (stromal interaction molecule 2)
- CISH (cytokine inducible SH2 containing protein)
- LGALS3 (galectin 3)
- AARS2 (alanyl-tRNA synthetase 2, mitochondrial)
- CCDC159 (coiled-coil domain containing 159)
- ATP1A2 (ATPase Na+/K+ transporting subunit alpha 2)
- FLII (FLII actin remodeling protein)
- OSBPL3 (oxysterol binding protein like 3)
- SMIM1 (small integral membrane protein 1 (Vel blood group))
- HBQ1 (hemoglobin subunit theta 1)
- ZNF343 (zinc finger protein 343)
- IER5 (immediate early response 5)
- FAM110C (family with sequence similarity 110 member C)
- DTWD2 (DTW motif tRNA-uridine aminocarboxypropyltransferase 2)
- CRYBG2 (crystallin beta-gamma domain containing 2)
- KCNJ12 (potassium inwardly rectifying channel subfamily J member 12)
- NME6 (NME/NM23 nucleoside diphosphate kinase 6)
- UPK2 (uroplakin 2)
- SYN1 (synapsin I)
- MYO18B (myosin XVIIIB)
- IQCH (IQ motif containing H)
- CD99 (CD99 molecule (Xg blood group))
- RFX7 (regulatory factor X7)
- RRAGB (Ras related GTP binding B)
- MGST2 (microsomal glutathione S-transferase 2)
- RBM47 (RNA binding motif protein 47)
- NXPH2 (neurexophilin 2)
- FOXRED2 (FAD dependent oxidoreductase domain containing 2)
- BBS2 (Bardet-Biedl syndrome 2)
- ZNF256 (zinc finger protein 256)
- CD200R1 (CD200 receptor 1)
- ZNF564 (zinc finger protein 564)
- TAFA1 (TAFA chemokine like family member 1)
- ETV2 (ETS variant transcription factor 2)
- APOBEC2 (apolipoprotein B mRNA editing enzyme catalytic subunit 2)
- GPR87 (G protein-coupled receptor 87)
- SPNS2 (SPNS lysolipid transporter 2, sphingosine-1-phosphate)
- REC114 (REC114 meiotic recombination protein)
- SCARA5 (scavenger receptor class A member 5)
- CHD5 (chromodomain helicase DNA binding protein 5)
- ELFN1 (extracellular leucine rich repeat and fibronectin type III domain containing 1)
- MPZL2 (myelin protein zero like 2)
- UAP1L1 (UDP-N-acetylglucosamine pyrophosphorylase 1 like 1)
- TLCD3A (TLC domain containing 3A)
- TRIP10 (thyroid hormone receptor interactor 10)
- GBE1 (1,4-alpha-glucan branching enzyme 1)
- PSD3 (pleckstrin and Sec7 domain containing 3)
- ABTB3 (ankyrin repeat and BTB domain containing 3)
- SCX (scleraxis bHLH transcription factor)
- CHID1 (chitinase domain containing 1)
- GNA12 (G protein subunit alpha 12)
- C6orf47 (chromosome 6 open reading frame 47)
- SLC1A4 (solute carrier family 1 member 4)
- RABAC1 (Rab acceptor 1)
- CCDC71 (coiled-coil domain containing 71)
- SNCG (synuclein gamma)
- ZNG1F (Zn regulated GTPase metalloprotein activator 1F)
- PRSS3 (serine protease 3)
- VASH2 (vasohibin 2)
- PIK3CB (phosphatidylinositol-4,5-bisphosphate 3-kinase catalytic subunit beta)
- WDPCP (WD repeat containing planar cell polarity effector)
- GLP1R (glucagon like peptide 1 receptor)
- CDC23 (cell division cycle 23)
- USP38 (ubiquitin specific peptidase 38)
- BACH1 (BTB domain and CNC homolog 1)
- FUCA1 (alpha-L-fucosidase 1)
- MALT1 (MALT1 paracaspase)
- ARHGAP10 (Rho GTPase activating protein 10)
- NDUFS3 (NADH:ubiquinone oxidoreductase core subunit S3)
- CCDC80 (coiled-coil domain containing 80)
- RGL2 (ral guanine nucleotide dissociation stimulator like 2)
